Organism: Homo sapiens
Source: BioGRID ORCS
Library: Avana (CRISPRn, knockout, Cas9)
Format: Pool, negative selection
Genes scored: 17670
Analysis: CERES
Hit criterion: Score.2 (FDR) < 0.05
Study: Meyers RM (2017), PMID 29083409

Hits (1878):
RAN, PSMB3, TXNL4A, SARS1, PSMD7, SNRPD1, POLR3A, YARS1, LSM2, PSMD14, POLR2L, PSMA1, SNRPF, GINS2, DONSON, EEF2, ANKLE2, WEE1, SNRNP200, POLR2I, PSMA6, NARS1, PHF5A, POLR3B, BUB3,
CCT3, RBM22, EIF2S1, YRDC, SNAPC3, RPL18, PSMA2, ALG11, TARS1, SMC2, XPO1, ETF1, PSMA3, CHAF1B, POLR2E, MAK16, ESPL1, RPL37, RPS20, PRPF8, SS18L2, DBR1, HNRNPK, CDC123, SMU1,
RNGTT, RUVBL1, KPNB1, RPL23, PAFAH1B1, POLR2A, DYNLRB1, CDC45, COPA, SOD1, KIF11, MTBP, RPS11, RPL12, NUP93, NUDT21, ATP2A2, XAB2, DDB1, CDC16, ATP6V1F, ATP6V1B2, ATP6V0C, KARS1, INTS11,
POLR2J, DTYMK, CDK1, PRPF19, NEDD1, CDCA8, SNRPB, PSMA5, VPS4B, NUF2, VCP, TOP2A, DUT, VPS25, WDR43, AURKB, DHX37, PSMB6, SF3A1, TUBB, CDK7, TRPM7, PSMA4, PSMD6, ANAPC11,
COPB1, RPL4, CHMP6, RPS6, NCAPG, PUF60, UTP15, METTL16, PFDN2, NIP7, SPC24, SEC13, ATP6V1A, RPS29, CTDP1, DDX55, SBDS, PRMT1, SRSF2, POLD3, PDRG1, POLR1C, RPA1, SF1, NCBP2,
RRM2, ZMAT2, PSMB4, CLNS1A, TRNT1, ERH, SNRPA1, AARS1, FARSB, GINS1, GEMIN5, MCM5, POLR3K, NEDD8, SF3B3, DNAJC17, NDC80, INTS9, POLE, MED11, POLR2B, SAE1, POLR3H, LRR1, MYC,
COPG1, EIF3A, MED30, PCBP2, RPAIN, SF3B4, LSM8, SDE2, TBC1D3C, PRIM1, ECD, RPS9, RPL9, BUB1B, DTL, GTF2B, SNRPE, CTCF, GPN1, RPL14, RACGAP1, COPB2, RUVBL2, PRELID1, CHMP2A,
PSMD4, CSE1L, FAU, PSMA7, U2AF1, RRM1, PRKRA, SNU13, PRPF31, POLR2C, NUP133, RPL24, PPWD1, KIF23, HAUS1, DHDDS, RCC1, FBL, CDC23, YJU2, ACTL6A, CDC27, CENPN, POLR3F, SNRPD2,
POLR1A, UBTF, SRSF3, TRAPPC3, UBL5, PCNA, KRAS, RABGGTB, HSPA9, RBBP8, SNAPC1, RNPC3, SF3B5, RPL5, PPP1R12A, HDAC3, UTP4, PRC1, ECT2, CDT1, TIMELESS, TNPO3, THOC7, SART3, SPOUT1,
WDR7, PLK1, RPL3, CHEK1, SRP54, NUP205, ISCU, CCT4, TCP1, SLU7, SNRPG, CRKL, MTREX, RBM8A, CSNK2B, RSL24D1, BIRC5, ATP6V0B, GUK1, PELP1, EXOSC8, SNAPC5, MDN1, TBCB, RPL8,
PRPF6, TANGO6, MED8, NAA50, EIF3CL, RPL10A, ATP6V1G1, DDX54, UBE2M, INTS3, UFM1, IARS1, TUBGCP2, EFL1, RAE1, CENPW, XRCC6, PRELID3B, SMG1, RACK1, NOP2, CIAO3, RPAP1, RPL7, RPL18A,
WDR82, NOP58, TOP3A, TSR1, MVK, DDX56, SMC4, CDK9, SRP14, USP5, RPLP0, NMD3, COPS3, PFN1, MASTL, RPS15A, PRPF38A, GPN2, SRSF7, MED4, RPS17, CWC22, MCM2, UBE2I, SNRNP25,
GGPS1, POLR2D, RBM14, MARS1, LSM7, PSMD3, RBM25, ORC6, NACA, EIF4A1, CRCP, PIK3C3, BUD23, SEC61A1, MMS22L, DPAGT1, TICRR, RPL27, RPL32, CDC5L, PSMD13, URB1, SBNO1, PSMC3, PSMB2,
RFC2, COPS5, DYNC1I2, UPF1, CDC7, NCBP1, POLR2H, RPS16, POLR1B, CNOT3, DYNC1H1, NFS1, MCM4, U2AF2, THOC1, RPL11, NUP43, DDX41, ZNF830, CFAP298, ISY1, CHERP, ABCE1, UBA5, RAD51,
PCBP1, NUP85, CKAP5, ATP1A1, BRIX1, HSPA5, CARS1, PSMD11, RFC3, CCNA2, CRNKL1, NUTF2, NELFB, GINS3, SGO1, SMG6, PSMC5, RPL17, RPS13, SNRNP35, HARS1, ELOB, EIF3I, RAB6A, COPZ1,
UTP20, CFLAR, POP5, SFPQ, CPSF1, POLR2G, EIF4A3, SPC25, SACM1L, DHX8, UBA2, GTF2E1, RRN3, PFDN6, RPL19, SNW1, POLD1, TRMT112, PSMC2, INCENP, GSPT1, RAD21, VPS4A, CLP1, COPE,
TINF2, LSM3, NUS1, ARL2, TTC27, ARIH1, SRBD1, LTO1, BUD31, PSMG4, BANP, QARS1, CCT2, PCID2, RPLP2, SMC3, VARS1, EIF3E, TONSL, BRF2, VHL, TBC1D3H, EIF2B3, RNMT, ANAPC4,
URI1, PRPF4, CCND1, CDC20, AIRIM, NAE1, IK, NOC3L, CDCA5, SLC39A7, TTK, PDCD2, GPN3, POLE2, DHX15, UPF2, CDC6, NRF1, RBM28, TUT1, RPS24, DDX49, PMPCA, SNRNP70, KAT8,
SNAPC2, SNRNP27, GMPS, NSF, NIFK, WDR18, MCM6, SF3A2, PSMC6, RRP12, GTF2E2, ALDOA, NCAPD3, RPL31, LSM6, RPA3, SLC7A6OS, SAP30BP, NCAPG2, NUP98, NUP62, ATP6V1C1, EIF5, MED1, TAF1C,
RPL7A, NSA2, NRBP1, RIC1, DDX10, RABGGTA, RPS19, MAD2L1, SNRPC, ELL, SYMPK, FOXD4, CENPK, PRPF38B, DCTN5, WARS1, YPEL5, WBP11, EIF1AD, VPS28, MAT2A, ILF3, WDR75, KANSL3, ZNHIT2,
SSU72, SMARCB1, SSRP1, AQR, KIN, RSL1D1, TIPIN, PMPCB, NUP107, GINS4, NPLOC4, EPRS1, CNIH4, EXOSC4, HEATR1, SUPV3L1, POLR2K, ANAPC2, TPR, EIF3D, MIS18BP1, DCTN6, NSMCE1, PSMB7, HAUS6,
CIAPIN1, AHCTF1, NCAPH2, BORA, PAXBP1, PSMG2, WDR12, RPS18, RPS28, DDX23, KIF18A, UBC, RPA2, FCF1, HMGCS1, INTS1, WDR55, SUPT6H, NOL10, RAC1, USPL1, DAD1, RPL37A, SMN2, LUC7L3,
AURKA, NUP88, EIF3G, NAPA, TMED2, ABCF1, TRIAP1, GNL2, GRB2, RPL26, CCNH, PFDN1, TLN1, PSMD1, OSGEP, WDR5, TOE1, ATP6V1E1, PHAX, LSM5, LYRM4, PDCD11, YKT6, ANAPC1, MFAP1,
PSMD2, RPS14, EP400, RFC5, METTL14, GPS1, MED17, RPN1, SUPT5H, HNRNPL, USP36, PES1, GTF2A2, RMP64, PMF1, WDR74, NCKAP1, POLR2F, XRN2, VIRMA, SEH1L, CDIPT, GAPDH, WDR77, IMP4,
ZPR1, RBBP5, SMG5, SF3A3, PHB1, GTPBP4, SON, ALG2, RANGAP1, RPL35, EXOSC6, MIS18A, SEPHS2, DNM2, INTS5, TXN, ACO2, ARHGEF7, CHD4, EMC3, PWP2, PPP1R10, IMP3, NOC4L, FBXO5,
NOP10, EMC7, PAM16, TYMS, RPL13, WDHD1, RPS8, SUPT16H, TERF2, MCM3AP, SF3B1, COPS4, HINFP, CUL1, SNF8, CHAF1A, SCAP, SNRPB2, PTPN23, THOC5, RPS25, NVL, SRSF1, NSMCE3, MED9,
RNF4, RBM39, STX5, DNAAF10, CENPT, RNPS1, KRR1, SAP18, GEMIN6, POLA2, NAA15, ACTR2, CAPZB, DDX42, BRD4, SF3B2, SUGP1, SPRTN, HSPE1, PSTK, TBCD, NOP56, HYOU1, NUP214, TGS1,
NCAPD2, TUBGCP4, U2SURP, DHX33, BYSL, COPS6, LARS1, KNL1, GEMIN4, EFTUD2, ZNF407, SYS1, PHB2, ARCN1, ATR, PRPF40A, RPL36, RBM17, CUL2, RPS3, CPSF3, EXOSC5, RBM19, CCT5, CDC37,
UFD1, UBA3, TAF7, ANAPC5, EBNA1BP2, CHMP1A, DCLRE1B, SMNDC1, RCL1, SRP72, TRAPPC1, RBMXL1, PSMC1, CENATAC, MED22, JAZF1, MCM7, CCDC174, UBR4, GFPT1, MED6, ERCC2, ATP6V1H, RPS27A, ZNF236,
SFSWAP, ALG14, TBCA, INTS4, RMI1, PAF1, PPAN, AFG2B, USP8, TARDBP, PREB, TMA16, EFR3A, PRMT5, RPAP2, RRS1, DDX24, PPP2CA, PRPF3, HNRNPC, MAGOH, TFRC, GBF1, TUBGCP3, GRPEL1,
BMS1, MNAT1, CPSF2, SNUPN, DARS1, COPS8, DDX20, NCAPH, RPP40, AFG2A, MIS12, EIF3B, SRP68, INTS7, DDX47, SNAP23, ZC3H8, NUP155, PI4KA, PYROXD1, RPF2, MPHOSPH10, FIS1, UBAP1, WDR70,
SMC6, MTOR, BANF1, CDK6, ZC3H18, NUP160, ELP5, GTF3A, NOL9, CACTIN, EXOSC2, CMPK1, PPP1R2, CCT8, ZNG1B, NRDE2, NXF1, GRWD1, IPO13, EIF2B1, RPP30, TOPBP1, TRAIP, MRTO4, TOMM40,
PSMG3, ILF2, CENPH, CHMP3, RPS15, RPTOR, LSG1, POT1, UTP3, DDX6, CPSF6, FAF2, HAUS5, TSPYL5, TTC1, ICE1, RIOK2, SCFD1, SNRPD3, CLTC, TAF5, POLR3C, CDC73, SKA1, TFIP11,
ESF1, H3C15, EIF2B2, INTS14, NOP16, SEC61G, SYF2, TPX2, POLR1E, GARS1, TBL3, TTI1, MED26, TSG101, MCM3, TMEM258, DCTN2, PAK1IP1, DIS3, PPP1R8, HSPE1-MOB4, OR4F4, NAT10, NDOR1, RPL15,
LSM4, RFT1, DSN1, ACTR6, RPP14, NUBP1, RPLP1, XRCC5, NLE1, NELFA, DDX18, CPSF4, WDR3, RTF2, ORC4, NUDC, RPL27A, THOC3, SNIP1, KRI1, DDX11, SNAPC4, ANKRD20A2P, PKM, DDX51,
CHMP5, RPL38, MED18, TOMM22, AQP7, TRAPPC5, EEF1A1, FARSA, COPS2, PCF11, HMGCR, ELP6, GMPPB, POLR3D, ELAC2, MYH9, TBCC, PPIL4, SKA3, RPP21, KCMF1, CMTR1, DMAP1, RAB10, RPS12,
PIK3R4, RPAP3, RPS23, KRABD5, EIF4E, SHQ1, UBR5, ITGB1, NSMCE2, NFYC, SRRM1, PLRG1, SASS6, TRAPPC8, NUP153, NOL8, TUBA1C, POLR1H, KIF14, CCT6A, HSP90B1, NOP14, WDR26, ARGLU1, OSTC,
MED21, MED7, GLE1, SF3B6, ESS2, BCAR1, SRP9, H2BC11, EXOC3, NFYB, POLR1F, PPIL2, PSMG1, TOP1, SKP1, CIAO2B, UFL1, CTC1, UBE2N, POLR3E, XRCC3, HIRA, ARMC7, GMNN, PSMB1,
GTF2H4, FIP1L1, DDX59, HNRNPU, HGS, BARD1, ATP6V1D, VPS51, ZNF207, ST20-MTHFS, NOP53, EXOSC7, CCNK, GPX4, GTF2H1, RPL6, NUP58, MTPAP, ANLN, SLC7A1, NOL12, RRP15, MVD, TEAD1, TXNL4B,
METAP1, TRRAP, PSMD8, PSMC4, PSMD12, HSPD1, CEBPZ, RBM42, LTV1, CHORDC1, RPL23A, RIOK1, TRAPPC4, UBE2H, DR1, AHCY, POTEG, EIF4G1, RBM48, TBL1XR1, BOP1, XPO5, CEP192, YEATS2, ANAPC10,
RARS1, METTL3, ORC5, GNL3, CDC40, MBTPS1, CIAO1, MRGBP, ILK, GOLGA6A, NAA25, SRCAP, BCLAF1, HMGN2, PNN, MCMBP, RPL17-C18orf32, DDOST, GJA3, NAA20, CSDE1, MYBBP1A, USP7, LIN54, ZBTB11,
CFDP1, KANSL2, RBBP6, PABPN1, VPS41, HNRNPM, SEC16A, TAF6, PPA1, MSL1, RRP1, OTOP1, IARS2, GTF2H3, CYFIP1, EIF5A, PLK4, PABPC1, EIF3M, ALG1, PFDN5, USP39, RANBP2, TSEN2, VPS13D,
ODR4, TAF1B, SPDL1, TAF2, TEX10, PPP4C, RSRC2, METAP2, ORC1, URB2, LENG8, CCDC86, VPS18, NOB1, EXOSC3, YJU2B, UQCRH, UBA52, WNK1, LONP1, DPH3, GTF3C1, ICE2, NUCLEOLIN, DCTN3,
TMED7, AFG3L2, RFC4, UBE2L3, CEP131, AP2S1, CNOT2, CTPS1, INTS10, POP1, YARS2, PDAP1, INTS8, EIF2B5, ZMAT5, IPO7, RPL34, EIF2B4, POLD2, GTF2F2, WDR33, UTP18, AAMP, AP2M1, INTS15,
KLC2, ERCC3, CHMP7, NUBP2, ELP3, EIF4B, EIF3F, HAPSTR1, RPS2, NUP54, ZNF574, SART1, TUBG1, BRK1, SMARCE1, DHX16, DHFR, LIMS1, SDAD1, KAT5, ZFP36L1, SIN3A, SEM1, NUCB1, RPN2,
SMC5, WTAP, SLC2A1, BRF1, NOL6, AKIRIN2, TBCE, E4F1, INTS6, SETD1A, SRSF11, RPS27, RPL28, ARPC4, DDX19B, COG3, FAM25G, AGAP6, DDX27, YAE1, SPCS3, SENP6, DCTN4, NUP35, RGPD6,
TEN1, TSEN54, CFAP20, HAUS3, SLC39A10, ZNF559, PSENEN, HAMP, EIF3H, NDUFAB1, IFITM3, STX18, RTF1, TRIT1, DLG5, PPARGC1B, ATRIP, EPN3, CIT, BDP1, RPS7, SLC7A5, ZCRB1, RPS3A, INTS2,
PHF12, GEMIN7, HJURP, SNRNP48, ITGA3, BUB1, GOSR2, PTPN11, BRCA1, ACTR10, LCE1C, MED10, ACTR8, DNAJC21, KANSL1, PPP1CB, CENPA, SRPRB, EIF5B, EXOSC10, CCAR1, ADAR, PWP1, ATF4, FAM32A,
PNISR, CENPC, STRIP1, NKAPD1, SPCS2, CCNB1, ELP1, GTF3C2, PDCD7, MYBL2, IMPDH2, HNRNPH1, RPF1, ORC3, MMS19, EWSR1, RAD51C, DHX38, NOL11, FERMT2, USP37, PPHLN1, TIMM23, PPP2R1A, STRAP,
HYPK, SLC1A5, ATXN10, RHEB, NPAT, DDX39B, LETM1, GTF2H2C, TIMM44, TAF1D, MED19, VPS33A, TIMM10, ARPC3, VMA12, RAD17, PNKP, TNS3, LIN52, NHLRC2, YEATS4, EXOC4, NBEAL1, PPP2R3C, VMA22,
GOLGA6L6, INTS13, PPP1R11, ZCCHC9, MCRS1, CNOT1, NOM1, OR5K2, RTEL1, EGFR, SRSF10, SLC35B1, UTP25, TUBGCP5, C19orf53, CD2BP2, RPP38, TBC1D3B, PNPT1, FMC1-LUC7L2, SPATA31A6, DDRGK1, RBM33, ADSL, URM1,
OR1J1, DHPS, PPP6C, CXXC1, PRRC2A, SRP19, SETD2, SARNP, CNOT9, ZNF492, ZSCAN20, CDK2, TFDP1, MAEA, EMC4, ISG20L2, CHCHD1, IYD, PTP4A2, ZNF676, WDR24, CLASRP, TUBB8, VPS72, CDK11A,
CSTF1, ATP6V0D1, RBBP4, EIF4G2, WDR46, LAMTOR2, C9orf78, TPRKB, PKMYT1, EIF1, SOX9, RRAGC, CTU2, EEF1B2, GALP, MAU2, FLII, SYT1, EEF2KMT, RAB7A, CCDC59, VMP1, PPP1R7, IPO9, MOCS3,
TAF1A, LIN9, KIF20A, PSME1, PRP4K, OIP5, BRCA2, RTCB, EXOC5, NSMCE4A, RRP7A, MAD2L2, IPO11, ZBTB35, POP4, CHGA, GTF3C5, KTI12, PPIE, CTNNBL1, RPL41, NAA35, CINP, ACTR1A, IFT70A,
CNN2, TEAD3, CHCHD4, MED20, MYO1H, YBX1, SURF6, NHP2, GTF2F1, VPS35, RFK, MED28, GGTLC2, KRTAP5-7, HSPA13, ELP2, ARF4, NOTCH2NLA, HAUS8, CCT7, DLG1, UTP11, THG1L, DDX46, RTTN,
NUDCD3, CEP43, RPSA, CFD, VTA1, ACTR3, NELFCD, TCOF1, GTF3C6, RPS5, ARPC2, THAP12, PDCL, CRK, NOPCHAP1, RNF14, GTF2H2, RGP1, RINT1, FAM86B1, PLA2G10, H2BC13, BRD8, EEF1G, FTSJ3,
SUMO2, ADRM1, FGF10, EMC1, TRAPPC11, CDC26, TELO2, SUGT1, RUMY2, RNF20, EIF6, YAP1, BAP1, ZFP90, INS, REV3L, UTP23, DOHH, RRP9, HAUS4, SULT1E1, ACSL3, ITGB7, TICAM2, DHX36,
TMEM184A, TUBGCP6, DCTN1, AK6, SCD, CWC27, LINC03124, ATMIN, PPIA, VPS29, OR1D2, SKP2, NUMA1, NPEPPS, DIMT1, SINHCAF, PPRC1, WSCD2, SNRNP40, CAND1, PCYT1A, MED31, ARRB1, RAD51D, RAB35,
STRN, UFC1, CBX1, POLR1G, PGS1, ZBTB17, UBXN4, OR8D1, TTI2, DDX21, GOLGA6L1, SRPRA, PPP1CA, IDH3A, SPDYE1, NOL7, ZNG1C, RPL7L1, COG2, OR2T3, PGAM1, PELO, ETFB, YTHDC1, GABPA,
BCAS2, NDE1, MYADM, PCDH1, DYNLL1, GOLGA8N, CAP1, ZC3H13, H3-3A, FAM133B, SMARCA4, PDPK1, BTF3L4, ALYREF, LAMTOR3, OR7A17, WWTR1, RPL36AL, TERF1, ELOC, OST4, ACTB, RBIS, UFSP2, MRPL21,
STIL, TPT1, ACTR1B, ZBTB7A, VEZT, CADM4, YY1, KRTAP4-2, LSM11, H2BC4, NOP9, CMIP, TPP2, ZC3H10, PALB2, NBAS, THAP1, NUP50, EXOSC9, PDCD6, MIOS, ING3, SLC7A8, NSL1, SEPSECS,
RBAK-RBAKDN, RPE, BET1, CYCS, TTF1, TMED10, PEX1, MSTO1, GCN1, RABIF, OR2M3, GLRX3, LRRC37A3, POGZ, TRMT5, DDX52, JKAMP, NPM1, ZNF254, ALDH18A1, DDA1, MZT1, DDX19A, GON4L, IFITM2,
STT3A, STN1, CDAN1, NOC2L, PCNX3, NELFE, SPTLC1, RPL30, AATF, HSBP1, SLC4A7, COX7C, AIP, NCOA5, CHLSN, LSM10, BCL2L1, PPY, OR4N4, RPS19BP1, MRPS21, BTBD9, WDR73, TUBA3D, H2BC6,
ALG1L1P, DICER1, BRPF1, RPL29, ELOA3BP, TMED8, FBXW11, SRF, RANBP3, TAMM41, H2BC14, ZNF317, TSFM, TARS2, GOLGA8K, VPS16, ARFRP1, DNAJC8, GSDMA, ZNG1E, VPS52, GTF2A1, LENG1, TAF8, ZNHIT3,
RRAGA, MARS2, SSBP3, OR8A1, BHMT2, TRIM28, DSCR4, ZNF442, RTRAF, PRPF18, H3C13, GRHL2, MED29, OR2T4, SDHAF2, EXOC7, SLC3A2, PXN, LSP1, ARF1, SRRM2, BNIP1, CDK12, NBPF3, TBP,
ATP5MF, EDC4, DENR, OR6F1, MRE11, ACIN1, GAB1, PPAN-P2RY11, ATP10B, PC, TPI1, WASF2, PTPA, ZNF253, KCNC3, TOMM20, MED27, CLSPN, POU5F1B, ELAVL1, PDE4DIP, EIF3J, DNMT1, XRN1, KDM2A,
OR11H1, RAC3, GTF3C3, NUDT4, NPIPA1, EIF2S2, NOS1AP, PTTG1, FNTB, KRT10, PPIL1, ZMYND8, CWF19L2, SLC35G6, OR1E2, UXS1, CSNK2A1, GPX5, ACOT12, RBM27, GAR1, ABHD13, TUBA1B, EEF1E1, UBA6,
PRODH2, SRFBP1, CFL1, PSMB5, ASB4, INO80, KMT5A, SREBF1, SERF2, DBF4, CENPE, FKBP3, PTK2, NOLC1, RBM4, TNFAIP2, ARID2, EXOC2, IRF2BP2, SLC39A5, CSTF3, DNAJC9, RBX1, EEFSEC, SDC1,
RNF40, NCOR2, MINDY2, ZNHIT6, NPHS1, MEPCE, CBLL1, XRCC2, POTEI, CACNB3, DRAP1, USE1, OR7A10, PYM1, PPP1R15B, COASY, ARID3A, CRIPTO, DPY19L2, NAPG, RELA, LSM12, PTPN1, ZNF692, ZNF728,
GRAMD1A, SMARCC1, ABT1, SEC61B, SETDB1, OR4N2, ZNF638, OSBP, SMG7, THAP11, LINC02875, RCOR1, HECTD1, ZNF382, NAF1, MRPL45, CEP152, UPF3A, FOXM1, ZNF687, COX5A, NSRP1, CEP55, UBIAD1, FSAF1,
WBP1L, TNNT1, CENPL, GPR17, ARMC5, SLC9B1, PLEKHG3, CDC25B, TMSB10, RAPGEF1, PABPN1L, DNTTIP2, PISD, CTR9, AGAP5, SUPT4H1, GNB1L, TUBA1A, DNAJB6, ACTG1, KLHL11, KRT18, COX17, LRRC37B, E2F1,
EXOC1, PSMF1, MEN1, CTAGE9, RNF8, SPDYE2, TGFB1I1, OLFML3, OR7D4, RAD9A, COL11A2, ANAPC13, FDXR, OR8K1, H2AC4, OR4K1, ZNF284, PFDN4, NPB, MKNK1, ROMO1, HMGB1, MGAT1, LTBP3, PKN2,
LURAP1L, H2AC20, PAK2, ZNHIT1, EIPR1, LAMTOR1, SEC63, SECISBP2, LST1, PPAT, KIFC2, SEPTIN9, WBP1, KMT2D, ELOVL1, TSEN34, RNASEK, ADSS2, DDX5, RBM15, ESCO2, CEACAM5, HOXD13, FOSL1, SAP130,
WDR4, KMT2B, ERVW-1, KIF20B, SLBP, KLF5, PPM1E, SET, IRS2, GOPC, RAD52, PRKRIP1, GOLGA6L10, WDR25, TADA3, MAFF, ZNF763, CCDC144A, ALX3, MLST8, DOCK5, ZRANB2, ZFP69B, CMKLR1, GYS1,
ANAPC15, CPAMD8, CEBPB, OR51E1, HLA-C, PA2G4, MRPS27, OR4C6, TADA2A, PRPF39, CDK5RAP3, ASPM, BRAT1, ZFR, HMGA1, MOG, USP10, INTS12, NAGLU, NFATC2IP, PGD, ANKRD49, SEC62, ANKRD11, UBE2J2,
MBTD1, TACC3, MPHOSPH6

Screen: Cell-essential genes in SNU-213
To identify gene hits at an FDR < 0.05, ORCS estimated FDRs for the CERES Avana dataset using customized gold-standard positive and negative sets of genes. The custom positive set included genes essential in at least 90% of cell lines in both the CERES Avana dataset (PMID:29083409) and the 10 lines included in Bertomeu et al. (PMID:29038160). The custom negative set included genes essential in zero cell lines from one of the two datasets and in <=10% of the other dataset.
Cells: SNU-213 (Pancreatic Adenocarcinoma Cell Line)
Setup: Timecourse, 21 Days
Phenotype: cell proliferation
